# CPC012 A375 6H-BRD-K98381590-10.0

Organism: Homo sapiens
Source: Enrichr library LINCS L1000 Chem Pert
Set type: genes differentially expressed after treatment with a drug or compound
Resource: https://clue.io/

Up-regulated or higher (9):
DNAJC9, ITGA2, REEP4, RPA1, INF2, NEU2, CEP104, ARID1A, ZWINT

Down-regulated or lower (2):
AMDHD2 CAPZB
